Volasertib_COLO 205
Homo sapiens, Harmonizome dataset Tahoe Therapeutics Tahoe 100M Perturbation Atlas

Volasertib perturbation in COLO 205 cell line (Tahoe Therapeutics)

Set type: drug perturbation
Association: gene-drug perturbation associations by differential expression of gene following drug perturbation
Measurement: gene expression by RNA-seq

Increased expression (100):
LMO7, EXT1, DSCAM, AKAP13, BTBD9, INTS6, SPTBN1, MGAT5, DNAJC3, GCLC, ANKRD10, MACC1, ELOF1, ERN1, FNIP1, PHF3, GULP1, SMAD3, HKDC1, SIPA1L2, MBNL2, EFNB2, PDZD8, TJP1, ZSWIM6,
SPAG9, CTNNA1, MYO5B, FNDC3B, DST, DUSP10, SEC24D, HIVEP2, LRCH1, ZNF292, FNIP2, B4GALT5, AFF4, MYO1E, ASPH, C3orf52, PCCA, KYNU, PLSCR2, TMEM65, SIK3, UBL3, EPS8, SEC24A, GOLGB1,
SEC31A, HSPA5, TRIM2, LHFPL2, RFFL, CANX, IFNGR1, CYP3A5, PACSIN2, PMM2, USP53, LPP, SUCO, LARP4B, EZR, DPP4, ARIH1, FHIP1A, TOP1, SAMD4A, AHI1, COG6, HOMER1, FNDC3A, MCU,
ITGA2, SLC2A1, CDHR2, ZBTB43, LAMB3, NABP1, CXCL8, PRELID2, ATF6, CRIM1, SEC61A1, FZR1, SND1, TSC22D1, SERINC5, PDLIM5, DYRK1A, RND3, SLK, NEBL, ZC3H11A, COG3, FRMD5, AFF1, FHIT

Decreased expression (100):
- PTMA (prothymosin alpha)
- LYZ (lysozyme)
- TPT1 (tumor protein, translationally-controlled 1)
- EPSTI1 (epithelial stromal interaction 1)
- GAPDH (glyceraldehyde-3-phosphate dehydrogenase)
- ZMYND8 (zinc finger MYND-type containing 8)
- LCN2 (lipocalin 2)
- HLA-B (major histocompatibility complex, class I, B)
- B2M (beta-2-microglobulin)
- IFI27 (interferon alpha inducible protein 27)
- IFI6 (interferon alpha inducible protein 6)
- RPS6 (ribosomal protein S6)
- TMSB10 (thymosin beta 10)
- RPL35A (ribosomal protein L35a)
- FTL (ferritin light chain)
- PKM (pyruvate kinase M1/2)
- TXNIP (thioredoxin interacting protein)
- CHST11 (carbohydrate sulfotransferase 11)
- EGR1 (early growth response 1)
- PLA2G2A (phospholipase A2 group IIA)
- LOC102724023 (glutamine amidotransferase class 1 domain containing 3B)
- MX1 (MX dynamin like GTPase 1)
- MX2 (MX dynamin like GTPase 2)
- RPL23 (ribosomal protein L23)
- RABGAP1L (RAB GTPase activating protein 1 like)
- NDRG1 (N-myc downstream regulated 1)
- NPSR1 (neuropeptide S receptor 1)
- IFIT3 (interferon induced protein with tetratricopeptide repeats 3)
- TNS4 (tensin 4)
- RPLP1 (ribosomal protein lateral stalk subunit P1)
- EIF1 (eukaryotic translation initiation factor 1)
- MT2A (metallothionein 2A)
- FTH1 (ferritin heavy chain 1)
- SP100 (SP100 nuclear body protein)
- XAF1 (XIAP associated factor 1)
- ACTG1 (actin gamma 1)
- RPS8 (ribosomal protein S8)
- HLA-A (major histocompatibility complex, class I, A)
- PMP22 (peripheral myelin protein 22)
- RPL34 (ribosomal protein L34)
- SLC38A1 (solute carrier family 38 member 1)
- HLA-C (major histocompatibility complex, class I, C)
- C6orf132 (chromosome 6 open reading frame 132)
- S100A6 (S100 calcium binding protein A6)
- IGFBP3 (insulin like growth factor binding protein 3)
- ZFP36L1 (ZFP36 like 1 zinc finger CCCH-type)
- IFITM3 (interferon induced transmembrane protein 3)
- TSHZ2 (teashirt zinc finger homeobox 2)
- ELF3 (E74 like ETS transcription factor 3)
- SSH2 (slingshot protein phosphatase 2)
- NT5C3A (5'-nucleotidase, cytosolic IIIA)
- EIF2AK2 (eukaryotic translation initiation factor 2 alpha kinase 2)
- ITGA6 (integrin subunit alpha 6)
- RNF213 (ring finger protein 213)
- RPS29 (ribosomal protein S29)
- SYNE2 (spectrin repeat containing nuclear envelope protein 2)
- STAT1 (signal transducer and activator of transcription 1)
- RPS27 (ribosomal protein S27)
- KRT19 (keratin 19)
- RPS19 (ribosomal protein S19)
- TPI1 (triosephosphate isomerase 1)
- RIGI (RNA sensor RIG-I)
- HLA-E (major histocompatibility complex, class I, E)
- RPL31 (ribosomal protein L31)
- MPHOSPH8 (M-phase phosphoprotein 8)
- TPM4 (tropomyosin 4)
- IFIT2 (interferon induced protein with tetratricopeptide repeats 2)
- POTEF (POTE ankyrin domain family member F)
- EPHB2 (EPH receptor B2)
- PERP (p53 apoptosis effector related to PMP22)
- RPL19 (ribosomal protein L19)
- LOC112694756 (uncharaterized LOC112694756)
- RPL9 (ribosomal protein L9)
- AREG (amphiregulin)
- ABCA1 (ATP binding cassette subfamily A member 1)
- ISG15 (ISG15 ubiquitin like modifier)
- CST3 (cystatin C)
- HSP90AA1 (heat shock protein 90 alpha family class A member 1)
- RPS13 (ribosomal protein S13)
- CTSD (cathepsin D)
- KPNB1 (karyopherin subunit beta 1)
- S100A9 (S100 calcium binding protein A9)
- STS (steroid sulfatase)
- ARL4C (ARF like GTPase 4C)
- VIM (vimentin)
- MAML2 (mastermind like transcriptional coactivator 2)
- RPL11 (ribosomal protein L11)
- TAOK3 (TAO kinase 3)
- RPL12 (ribosomal protein L12)
- RPS24 (ribosomal protein S24)
- RPLP0 (ribosomal protein lateral stalk subunit P0)
- UBC (ubiquitin C)
- RPS3 (ribosomal protein S3)
- RHOBTB3 (Rho related BTB domain containing 3)
- S100P (S100 calcium binding protein P)
- DSTN (destrin, actin depolymerizing factor)
- DDX60L (DExD/H-box 60 like)
- PABPC1 (poly(A) binding protein cytoplasmic 1)
- ZKSCAN1 (zinc finger with KRAB and SCAN domains 1)
- TM4SF1 (transmembrane 4 L six family member 1)
